# Tropisetron-100 mg/kg in CMC-Rat-Liver-3d

Organism: Rattus norvegicus
Source: Enrichr library DrugMatrix
Set type: genes differentially expressed in rat or human cells and tissues after a compound
Resource: https://ntp.niehs.nih.gov/drugmatrix/

Up-regulated or higher (321):
Abcb11, Abcb6, Abcc6, Abtb1, Acaa1b, Acaa2, Acadvl, Adora3, Aifm1, Akap17a, Akr1a1, Akr7a3, Alad, Alb, Amfr, Amigo3, Anapc11, Anapc2, Apoa2, Apoa5, ARD1, Arhgef3, Asgr2, Asic3, Aspg,
Atp13a1, Atp5f1d, Atp5mc1, Atp6ap2, Atp9b, Azgp1, Babam1, Banf1, Bckdhb, Bnip3l, Bola1, Bsg, C13h1orf115, C1qa, C1qb, C5h1orf50, Cavin3, Cd74, Cdip1, Clk4, Clpp, Cnppd1, Cog2, Col18a1, Comtd1,
Cope, Cops4, Cops6, Copz1, Cox19, Cpn1, Cpt1a, Csad, Ctdsp1, Ctsl, Cyp1a2, Cyp2a2, Cyp2e1, Cyp4f6, Cyp51, Dapk1, Dcxr, Ddc, Ddx24, Decr1, Diaph1, Dnajc15, Dnajc3, Dnlz, Dnpep,
Dus1l, Dync1li2, Dynll2, Eef2, Eif2s1, Eif3g, Eif4a1, Eif4e2, Eif5, Emc10, Emc3, Ephx2, Esd, Etf1, Etfb, Exosc5, F10, F5, Fabp1, Fads2, Fahd2a, Fbxw5, Fetub, Flna, Ftcd,
Fth1, Furin, Gabarap, Gamt, Gars1, Gc, Gda, Ghdc, Glod5, Glul, Glyatl2, Gpat4, Grhpr, Gsta2, Gstt3, Guk1, Haao, Hacl1, Hmga2, Hmgn1, Hp, Hpn, Hsd17b2, HSD3B, Ibsp,
Ier2, Inhbe, Ip6k1, Isca2, Isyna1, Itih3, Itih4, Itpa, Ivd, Jagn1, Kcna2, Kdm5b, Khk, Klf9, Kptn, Lamp1, Lhpp, Lman1, LOC364802, LOC366772, LOC679725, Macrod1, Man2c1, Map2k5, Mbd3,
Med1, Med25, Mif, Mpnd, Mpst, Mrpl16, Mrpl28, Mrpl43, Mrps12, Mrps35, Msrb1, Mst1, Mta2, Mtarc1, Mvk, Naxd, Naxe, Ncln, Ndufa3, Ndufa5, Ndufb10, Ndufb8, Ndufs7, Nfib, Nlgn2,
Nme3, Nob1, Nop53, Npc2, Nr1h3, Nsun2, Ntmt1, Nudt16l1, Nufip1, Orai1, Os9, Osgin1, Pacc1, Pah, Papss2, Park7, Pbld1, Pdrg1, Pecr, Pemt, Pfdn1, Pfkfb1, Pgls, Pigr, Pitpnb,
Pkdcc, Pkp2, Plbd2, Plpp3, Pmpca, Pmvk, Pnpla2, Popdc2, Ppan, Ppp1ca, Prelid1, Proc, Prodh2, Psma4, Psmb10, Psmb3, Psmb7, Psmc1, Psmc2, Psmc4, Psmd2, Psmd3, Psmd4, Psme1, Psme2,
Psme4, Pts, Puf60, Pxmp2, Pxmp4, Rab17, Rarres2, Rbis, Rbp1, Retsat, Rex1bd, Rexo2, Rfc1, RGD1309362, RGD1561181, RGD1563521, RGD1564906, Rnaset2, Rpl10, Rpl10a, Rpl12, Rpl39, Rps11, Rps15, Rps19,
Rps3a, Rps6, Rrp7a, Samm50, Sars1, Sdhb, Selenbp1, Serpina3n, Serping1, Sert1, Sertad1, Sgta, Slc22a1, Slc22a18, Slc22a7, Slc25a30, Slc39a4, Son, Sparc, Srrm2, Stac3, Stard10, Stat3, Stx5, Tacr1,
Taldo1, Tcp1, Thap3, Thtpa, Timm13, Tln1, Tmed9, Tmem134, Tmem176a, Tmem214, Tmem223, Tmem256, Tmem53, Tnf, Tnpo3, Tns1, Trak1, Trappc1, Trappc6a, Trim28, Tst, Ttc1, Ttn, Tubb4b, Ubl3,
Ubl4a, Ubxn6, UGT1A6, Unc45a, Uqcrh, Urah, Urod, Use1, Usp3, Usp5, Utp3, Vps51, Wbp1l, Wdr12, Wdr83os, Wfdc2, Xylb, Yars1, Yipf1, Ythdf1, Zdhhc16

Down-regulated or lower (279):
Aadac, Aadat, Acadl, Acadm, Acly, Acox1, Acsl1, Adh1c, Adi1, Adtrp, Auh, Ahcy, Akr1c14, Akr1d1, Alas2, Aldh3a2, Amacr, Ankrd13c, Apcs, Apoc1, Apoe, Tat, Atp5f1a, Atp5mc2, Atp5mc3,
Atp5pb, Baat, Bcap31, Bet1, Bkgd, Btf3, C1s, C3, C4bpa, C4bpb, C9, Ca3, Calm2, Canx, Cbr4, Ccdc47, Ccl6, Cd14, Cd1d1, Cd302, Cdc50a, Cdh1, Cdo1, Cept1, Ces1c,
Cfi, Chpt1, Cisd1, Clpx, Cltc, Comt, Copa, Cops9, Cox5a, Cox7b, Cp, Cpb2, Cpeb4, Cpq, Crb3, Crot, Cth, Ctsc, Cxcl12, Cyb5a, Cycs, Cyp2c11, Cyp2c22, Cyp3a18, Cyp3a23-3a1,
Cyp7a1, Depp1, Dhtkd1, Dmgdh, Uox, Dpyd, Dpys, Dstn, Dusp11, Ehhadh, Ei24, Fabp7, Fads1, Fasn, Fbp1, Fgb, Fmo1, Fndc3a, G0s2, G6pc1, Gbe1, Gclc, Gclm, Gdi2, Gk,
Gls2, Gnmt, Gnpnat1, Gstm1, Gsta3, Gucy1b2, Hadh, Hadhb, Hao2, Hebp1, Hibadh, Hikeshi, Hprt1, Hrg, Hsbp1, Hsd17b10, Hsd17b6, Hspa8, Hspb8, Hspe1, Iah1, Icam1, Igfbp3, Il1rap, Inpp5d, Insig2,
Kat2b, Kdelr2, Pnp, Kynu, Lamp2, Lamtor1, Lcat, Ldha, Ldhal1, Lipc, LOC120101643, LOC685548, Mal2, Manf, Maob, Marchf6, Mbl1, Mcee, Mgst1, Mpc1, Mrfap1, Mrpl15, Mrpl41, Mrpl53, Mrps7,
Msmo1, Mtch2, Nae1, Ndfip1, Ndufb11, Ndufs2, Ndufv2, Nedd4, Nfe2l2, Nipsnap1, Nit2, Nnt, Npm1, Nptxr, Nrep, Nsdhl, Nudt7, Oaf, Oas1k, Orm1, Otc, P4hb, Pcbp1, Pccb, Pck1,
Pdia3, Pdia4, Pfdn5, Pgrmc1, Pgrmc2, Phb2, Plaa, Plg, Pnrc1, Pnrc2, Pon1, Pon2, Ppa1, Ppif, Ppp1cb, Ppp1r3c, Prdx1, Prdx4, Prkd3, Psma1, Psma2, Rab38, Rab5if, Ran, RGD1565157,
RGD1565889, Rheb, Rida, Rnase4, Rnf5, Rnls, Rpl23, Rpl32, Rps17, Rps20, Rps8, Sc5d, Sccpdh, Scp2, Sdcbp, Sdhd, Sec11a, Sec11c, Selenof, Selenop, Sephs2, Serp1, Serpina10, Serpind1, Sigmar1,
Slc10a1, Slc16a1, Slc19a2, Slc25a3, Slc27a2, Slc2a2, Slc34a2, Slc37a4, Slco1a1, Smim14, Snx3, Snx5, Sod1, Spp2, Sqor, Srd5a1, Srsf11, Srsf5, Sub1, Sult1a1, SULT1C1, Sult1e1, Sult2a1, Tbca, Tfrc,
Timm10, Timm23, Timm8a1, Tm4sf4, Tm9sf2, Tmbim6, Tmed2, Tmem14c, Tmpo, Tmt1a, Tpt1, Tram1, Tsc22d1, Tspan12, Txn1, Txndc12, Ube2b, Ugp2, Ugt2b15, Upb1, Uqcrc2, Uso1, Vdac2, Vmp1, Vps29,
Vtn, Zfp36l1, Zfyve21
